Gene list: Genes Changed In Microglial Cells Of R6/2 Vs WT PMID32681824
Species: Homo sapiens
Database: Enrichr library HDSigDB Human 2021
Study: PMID:32681824
Set type: gene signatures collected for Huntington's disease research
Resource: https://www.hdinhd.org/

Genes (58):
- ARHGAP5 (Rho GTPase activating protein 5)
- ARPP21 (cAMP regulated phosphoprotein 21)
- ATP1B1 (ATPase Na+/K+ transporting subunit beta 1)
- ATP2B1 (ATPase plasma membrane Ca2+ transporting 1)
- BANK1 (B cell scaffold protein with ankyrin repeats 1)
- C1QA (complement C1q A chain)
- CAMK1D (calcium/calmodulin dependent protein kinase ID)
- CCND3 (cyclin D3)
- CST3 (cystatin C)
- CTSS (cathepsin S)
- CX3CR1 (C-X3-C motif chemokine receptor 1)
- DLG2 (discs large MAGUK scaffold protein 2)
- EPB41L2 (erythrocyte membrane protein band 4.1 like 2)
- GPR34 (G protein-coupled receptor 34)
- GRID2 (glutamate ionotropic receptor delta type subunit 2)
- HEXB (hexosaminidase subunit beta)
- HSP90AB1 (heat shock protein 90 alpha family class B member 1)
- HSP90AB3P (heat shock protein 90 alpha family class B member 3, pseudogene)
- HSPA8 (heat shock protein family A (Hsp70) member 8)
- KCNIP4 (potassium voltage-gated channel interacting protein 4)
- KCNMA1 (potassium calcium-activated channel subfamily M alpha 1)
- KLF12 (KLF transcription factor 12)
- LGMN (legumain)
- LRMDA (leucine rich melanocyte differentiation associated)
- LRP1B (LDL receptor related protein 1B)
- LSAMP (limbic system associated membrane protein)
- LY86 (lymphocyte antigen 86)
- MGAT4C (MGAT4 family member C)
- NAV2 (neuron navigator 2)
- NRXN1 (neurexin 1)
- NRXN3 (neurexin 3)
- NUMB (NUMB endocytic adaptor protein)
- P2RY12 (purinergic receptor P2Y12)
- PCDH9 (protocadherin 9)
- PCP4 (Purkinje cell protein 4)
- PDE10A (phosphodiesterase 10A)
- PENK (proenkephalin)
- PHACTR1 (phosphatase and actin regulator 1)
- PLCL2 (phospholipase C like 2)
- PLP1 (proteolipid protein 1)
- PPP3CA (protein phosphatase 3 catalytic subunit alpha)
- PTPRJ (protein tyrosine phosphatase receptor type J)
- ROBO1 (roundabout guidance receptor 1)
- RTN1 (reticulon 1)
- SCN4B (sodium voltage-gated channel beta subunit 4)
- SELPLG (selectin P ligand)
- SERINC1 (serine incorporator 1)
- SGCZ (sarcoglycan zeta)
- SLC1A3 (solute carrier family 1 member 3)
- SPAG5 (sperm associated antigen 5)
- SPARC (secreted protein acidic and cysteine rich)
- SPOCK3 (SPARC (osteonectin), cwcv and kazal like domains proteoglycan 3)
- TENM2 (teneurin transmembrane protein 2)
- TMCC3 (transmembrane and coiled-coil domain family 3)
- TTR (transthyretin)
- UBB (ubiquitin B)
- UBC (ubiquitin C)
- ZEB2 (zinc finger E-box binding homeobox 2)
